GSE125403 7 V 6 VENETOCLAX HUMAN
Homo sapiens, Enrichr library RummaGEO DrugPerturbations 2025

Study: GSE125403
Set type: genes differentially expressed after treatment with a drug or compound
Resource: https://rummageo.com/

Up-regulated or higher (1060):
AARS1, AASDHPPT, AATF, ABCC1, ABCC4, ABCE1, ABHD12, ABI2, ABRAXAS1, ACACB, ACBD6, ACSF3, ACSL5, ACSS1, ACTR8, ACVR2B, ADAM9, ADAT1, ADCY9, ADGRA2, ADSL, AGA, AGK, AGMAT, AGPAT5,
AGPS, AHCY, AHCYL1, AIFM2, AIMP2, AK1, AK8, AKIP1, AKR1B1, AKR7A3, ALDH18A1, ALDH1L2, ALDH5A1, ALKBH5, ALPK2, AMZ2, ANAPC1, ANAPC7, ANGEL2, ANK2, ANKEF1, ANKFN1, ANKRD13B, ANKRD27, ANKRD33B,
ANKRD46, AP1AR, AP2A2, AP3S2, APIP, APMAP, APOO, APP, ARHGAP32, ARHGEF10, ARHGEF3, ARIH2, ARL2, ARSG, ARTN, ASCC1, ASF1A, ASIC1, ASMTL, ASNS, ASS1, ATIC, ATP1A3, ATP1A4, ATP1B3,
ATP8B2, ATXN10, AVEN, B3GALNT2, B3GALT6, BABAM2, BACE1, BAG1, BASP1, BATF3, BBX, BCAT1, BCL11A, BDH1, BEND3, BEND6, BFAR, BFSP1, BGN, BICD1, BLMH, BOD1, BOLA2-SMG1P6, BORCS5, BTN3A3,
BUD31, BZW2, C12orf57, C17orf75, C1orf74, C1QBP, C1QL3, C20orf96, C3orf80, CABLES1, CACNB3, CALCOCO2, CAMKMT, CAMLG, CARS1, CARS2, CASC3, CBX2, CBX5, CCDC127, CCDC138, CCDC169, CCDC51, CCDC71L, CCDC90B,
CCN3, CCNB1IP1, CCND2, CCPG1, CCT2, CCT3, CCT4, CCT5, CCT7, CCZ1B, CD48, CD55, CDCA7, CDK2AP1, CDK4, CDK5RAP1, CDKAL1, CDON, CEBPG, CENPH, CERK, CFAP418, CFAP97, CHAC1, CHCHD4,
CHEK2, CIAO1, CISD1, CLNS1A, CLPX, CMPK2, CMSS1, CNBP, CNDP2, CNIH1, CNOT1, CNOT10, CNOT6, CNOT6L, CNPY2, COA1, COG5, COG8, COLGALT2, COMMD10, COMMD3-BMI1, COPS3, COPS6, COPS8, COQ5,
COX11, COX15, COX4I1, COX7A2L, COXFA4L2, CPSF3, CREBRF, CREM, CRTAP, CRY1, CSDE1, CST7, CSTA, CTIF, CTPS1, CXCL10, CYFIP2, CYP20A1, CYP2R1, CYP4V2, DARS1, DBNDD2, DBT, DCAF13, DCAF17,
DCLRE1A, DCTD, DDB1, DDN, DDX1, DDX50, DENND2D, DENR, DESI2, DFFA, DHX34, DHX58, DIS3L, DLGAP3, DLX1, DNAJA3, DNAJC10, DNAJC16, DNAJC18, DNASE2, DNM1, DOCK11, DOCK2, DPH5, DPH6,
DPY19L3, DPYSL3, DRAM2, DRC8, DSCC1, DST, DTD1, DTL, DTNBP1, DTX3L, DYM, DYNLL1, DYNLT5, E2F5, EBNA1BP2, ECPAS, EEF1A1, EEF1AKMT3, EEF1B2, EEF1D, EEF1G, EEF2, EIF2A, EIF2AK2, EIF2B3,
EIF2D, EIF2S2, EIF2S3, EIF3C, EIF3D, EIF3E, EIF3F, EIF3H, EIF3I, EIF3L, EIF3M, EIF4A2, EIF4B, EIF4EBP1, ELFN1, ELP2, EMC1, ENOPH1, ENTPD1, EPB41L3, EPHB4, EPOP, EPRS1, EPS15, ERAP1,
ERCC8, ERGIC1, ERH, ESD, EXOSC1, FABP5, FAF1, FAH, FAM120AOS, FAM120C, FAM204A, FAM216A, FAM53B, FANCF, FARSB, FAU, FBL, FBXL17, FBXL4, FBXO48, FBXW2, FBXW4, FBXW8, FERMT1, FIS1,
FJX1, FKBP4, FKTN, FLNB, FOXN3, FXYD5, FYN, GARS1, GART, GAS7, GATA3, GATB, GCAT, GCFC2, GCLC, GEMIN5, GFM1, GGPS1, GHITM, GLB1L2, GLCE, GLI1, GLRX3, GMDS, GNL3L,
GOLT1A, GOT2, GPD1L, GPHRB, GPN3, GPT2, GRAMD1A, GRAMD1B, GRB10, GRID1, GRSF1, GSDME, GSR, GTF2H3, GTF3A, GTPBP10, GYG1, GYPC, HAPLN4, HARS1, HAUS7, HAX1, HDDC2, HEATR1, HEATR6,
HEBP2, HERC5, HES7, HIGD1A, HIKESHI, HINT1, HINT2, HLCS, HMGN4, HNRNPA1, HOMER1, HOOK2, HPRT1, HPS4, HRK, HSP90AB1, HSPA9, IARS1, ICE2, IDE, IFI44, IFIT1, IFRD1, IFT38, IFT57,
IGBP1C, IGF2BP3, IKZF2, IL12RB1, ILF2, IMMT, IMP4, IMPDH2, INPP1, INPP4B, IPO5, IQCB1, IRAK1BP1, IRAK4, IRS1, IVNS1ABP, JADE3, JAG1, JDP2, JMY, KARS1, KATNAL2, KCNG1, KCNQ5, KCTD15,
KDELR2, KDM7A, KDSR, KIAA0753, KIF26B, KIFAP3, KLHL23, KLHL42, KPNA1, LARS1, LDHB, LDLR, LDLRAD3, LIAS, LIMA1, LIMD1, LIX1L, LOC102724560, LONP1, LPCAT1, LPGAT1, LPO, LRATD2, LRPPRC, LRRC8D,
LRRCC1, LRSAM1, LSM2, LTAP1, LY75-CD302, LYPLA1, LYRM4, LZTS1, MACROH2A1, MAML3, MAN1C1, MAN2A1, MAP4, MAPK9, MAPKAP1, MAPRE2, MARS1, MARVELD1, MATK, MBLAC2, MCCC1, MCFD2, MCM3, MCM3AP, MCM6,
MCTP2, MCUR1, MDH2, MEAF6, METAP1D, MEX3A, MFHAS1, MIOS, MIPEP, MIX23, MKKS, MKRN2, MLH1, MLH3, MLST8, MOAP1, MORN4, MRPL1, MRPL10, MRPL19, MRPL3, MRPL30, MRPL37, MRPL45, MRPL46,
MRPL47, MRPL48, MRPL58, MRPS10, MRPS15, MRPS16, MRPS18B, MRPS23, MRPS27, MRPS30, MRPS34, MRPS9, MRRF, MSH2, MSRA, MTA1, MTAP, MTERF3, MTHFD1, MTHFD1L, MTHFD2, MTIF2, MTMR4, MTOR, MTR,
MTRR, MTUS1, NAA10, NAA25, NAAA, NACA, NADK2, NAE1, NAMPT, NAP1L1, NARS1, NARS2, NAT10, NBAS, NCOA7, NDUFAF2, NDUFAF4, NDUFAF6, NDUFB5, NDUFS1, NEK9, NEMP2, NGRN, NHEJ1, NHP2,
NHSL1, NIM1K, NIPSNAP1, NKD2, NLE1, NLN, NLRP12, NME1, NME2, NMT1, NMT2, NNT, NOA1, NOB1, NOL7, NOLC1, NOMO2, NOP14, NOP53, NOS1AP, NPM1, NPM3, NPRL3, NR3C1, NSA2,
NSD1, NSMAF, NSMCE1, NSMF, NT5M, NUBPL, NUDC, NUDCD1, NUDT5, NUP155, NUP160, NUP205, NUP37, NUP88, NVL, OASL, OGFOD1, OGFRL1, OLA1, ONECUT2, ORC3, ORC5, ORM1, ORM2, OSBPL1A,
OXCT1, OXNAD1, P2RX7, P4HTM, PA2G4, PABPC1, PABPC4, PAG1, PAQR3, PARK7, PARP1, PARP12, PARP16, PARP3, PARS2, PBRM1, PCBP2, PCCB, PCDHB11, PCDHB16, PCGF5, PCK2, PDCD11, PDCD2, PDHX,
PDSS1, PDSS2, PEBP1, PEX3, PEX5, PFDN2, PFDN4, PFKM, PHB2, PHF11, PHGDH, PHKA1, PIGK, PIGW, PITPNB, PITPNC1, PKP4, PLCG2, PLEKHA4, PLGRKT, PLIN4, PLPBP, PLRG1, PMAIP1, PMEPA1,
PMS2, PNKD, POFUT1, POGK, POGLUT1, POGLUT3, POLR1A, POLR1B, POLR1D, POLR1E, POLR1H, POLR3B, POLR3C, POLR3D, POLR3E, POMGNT1, PPA1, PPIE, PPIL3, PPM1E, PPM1L, PPM1M, PPP1CC, PPP1R27, PPT2,
PRDX5, PRELID3B, PRIM1, PRKAR1B, PRKCQ, PRKRA, PRMT3, PRMT5, PRNP, PRPS2, PRR3, PRXL2C, PSAT1, PSMA1, PSMB8, PSMC5, PSMD14, PSME1, PSME2, PSME3, PSMG1, PSPH, PTCD2, PTDSS1, PTER,
PTGFRN, PTPN11, PTPN13, PTPN14, PUS1, PUS7, PXK, PYCR1, PYGB, PYGL, QDPR, QNG1, QRSL1, QTMAN, R3HDM1, RAB10, RAB3GAP1, RAB3GAP2, RAB6A, RABEPK, RABL2B, RABL3, RACK1, RAD17, RAD51C,
RALA, RANBP1, RASA4, RBBP8, RBCK1, RBFOX2, RBM19, RCC1, RCHY1, RCN1, REXO2, RFC4, RFK, RFXAP, RGS10, RHBDD1, RIDA, RIMOC1, RIN1, RIOX2, RIPK2, RMND1, RMND5A, RMP64, RNASEH2B,
RNF114, RNF157, RNF187, RNF214, RPE, RPF2, RPL10A, RPL11, RPL12, RPL13A, RPL14, RPL15, RPL17-C18orf32, RPL19, RPL21, RPL22, RPL22L1, RPL23, RPL23A, RPL26, RPL26L1, RPL27, RPL27A, RPL29, RPL3,
RPL30, RPL31, RPL32, RPL34, RPL35, RPL35A, RPL36, RPL36A, RPL37, RPL37A, RPL4, RPL41, RPL5, RPL6, RPL7, RPL7A, RPL8, RPL9, RPLP0, RPLP1, RPLP2, RPP40, RPS10, RPS12, RPS13,
RPS14, RPS15A, RPS16, RPS17, RPS18, RPS19, RPS2, RPS20, RPS23, RPS25, RPS27, RPS27A, RPS29, RPS3, RPS3A, RPS4X, RPS4Y1, RPS6, RPS6KA2, RPS7, RPS8, RPSA, RPTOR, RPUSD4, RRP12,
RSL24D1, RSU1, RTCB, RTL6, RTRAF, RUBCN, RUBCNL, RUVBL1, RWDD2B, RWDD4, RXYLT1, S100P, SARS1, SARS2, SCAF1, SCCPDH, SCLY, SCML2, SDHB, SEC14L3, SELENOF, SEMA4A, SENP3, SENP6, SEPHS1,
SEPTIN11, SEPTIN6, SEPTIN9, SERBP1, SERGEF, SERINC5, SERPINB6, SERPINF1, SERPINH1, SET, SETD7, SETDB2, SF3A3, SFXN4, SGF29, SH3KBP1, SH3PXD2B, SHANK1, SHMT2, SIKE1, SINHCAF, SKIC3, SKIDA1, SLC19A1, SLC1A4,
SLC1A5, SLC22A15, SLC25A15, SLC25A21, SLC25A37, SLC25A4, SLC25A5, SLC25A6, SLC27A2, SLC31A1, SLC38A1, SLC39A14, SLC39A9, SLC3A2, SLC43A1, SLC43A3, SLC46A3, SLC4A7, SLC6A12, SLC6A9, SLC7A11, SLC7A2, SLC7A5, SLC9B2, SMARCC1,
SMCR8, SMDT1, SMYD2, SNAPC5, SNU13, SNX6, SOCS4, SORD, SPATS2L, SPG21, SPIDR, SPMIP4, SPOCK1, SPOP, SPRY1, SPTB, SPTLC2, SRFBP1, SRP72, SSBP1, SSBP2, SSRP1, STAC, STAMBP, STC2,
STEAP3, STK39, STOML2, STOX2, STRBP, STRIP1, STX17, SUCLA2, SUCLG1, SUPT3H, SUPV3L1, SUV39H2, TAC4, TATDN1, TATDN3, TBC1D4, TBC1D5, TBCD, TBCEL, TCEA1, TCEA3, TCF12, TCF7L2, TCOF1, TCP11L1,
TFR2, THAP10, THG1L, THOC5, THOC7, THYN1, TIMCC, TIMD4, TIMM44, TIMM9, TLN2, TMEM117, TMEM123, TMEM126B, TMEM140, TMEM14B, TMEM183A, TMEM203, TMEM231, TMEM268, TMEM68, TMTC4, TNFRSF21, TNK2, TNKS,
TNS1, TOMM20, TOMM34, TOP1MT, TOR3A, TPD52, TPT1, TRAP1, TRIM44, TRIM61, TRIM65, TRIM9, TRMT11, TRMT61B, TRMU, TRPC4AP, TRPM7, TRUB1, TSC22D1, TSEN15, TSEN54, TSTD2, TTC23, TTC39B, TTLL1,
TUBE1, TUFM, TXN2, TXNDC5, TXNRD1, TYSND1, UBIAD1, UBQLN4, UBTF, UBXN2B, UCKL1, UGGT1, ULBP1, UNG, UQCRC2, URB1, USP13, USP14, USP39, USP40, UTP14A, UTP18, UTP25, UTP4, VARS1,
VDAC2, VLDLR, VPS33B, VPS35L, VSIG2, VWA8, WARS1, WDR12, WDR19, WDR35, WDR36, WDR46, WDR74, WRNIP1, WWC1, XPO5, XPOT, XPR1, XRCC6, XXYLT1, XYLB, YARS1, YBX1, YBX3, ZBED3,
ZBTB10, ZBTB12, ZBTB21, ZC3H14, ZC3H8, ZCCHC4, ZCCHC7, ZDBF2, ZFAND1, ZFP1, ZFP64, ZFTA, ZIC2, ZKSCAN2, ZMYND11, ZNF181, ZNF250, ZNF277, ZNF33A, ZNF33B, ZNF397, ZNF436, ZNF516, ZNF521, ZNF621,
ZNF623, ZNF664, ZNF689, ZNF740, ZNF768, ZNF770, ZNF771, ZNRF1, ZPR1, ZSWIM7

Down-regulated or lower (606):
AAK1, AAMDC, ABCA1, ACKR2, ACLY, ACO1, ACSL1, ACSL3, ACSL4, ACSL6, ACSS2, ACTL7B, ADAMTSL4, ADD1, ADD3, ADGRE5, ADIPOR2, ADSS1, AFF1, AGPAT2, AIG1, AK4, AKR7L, ALAS1, ALDOC,
ALG2, ALKAL1, ALOX5AP, AMOTL1, ANKRD13D, AP1S3, APOBEC3B, ARHGAP11B, ARHGAP33, ARHGEF18, ARL6IP1, ARPC1A, ARPC5, ARRDC4, ASPM, ATF5, ATG16L1, ATG16L2, ATP2B1, ATP2B4, ATP6V1C2, ATP8B3, ATXN1, AURKA, AURKB,
AZU1, B3GNT2, B3GNT6, BAHCC1, BAIAP2, BAZ2A, BCL10, BCL2A1, BCL3, BEGAIN, BHLHE40, BIRC5, BMAL1, BMF, BMP8B, BNIP3, BNIP3L, BPI, BTBD3, BTG2, C12orf75, C1RL, C2orf69, C2orf76, C3AR1,
C6orf120, CALCOCO1, CALM3, CALR, CAP1, CBL, CCDC142, CCDC88B, CCL2, CCL22, CCL24, CCL3, CCNA2, CCNB1, CCND3, CCNF, CCNG2, CCR5, CCSER2, CD164, CD180, CD1D, CD276, CD300A, CD300LB,
CD46, CD53, CD80, CD82, CD9, CDC20, CDC25B, CDC42EP4, CDCA2, CDCA3, CDCA8, CDK1, CDKN2D, CDKN3, CDPF1, CEMIP2, CENPA, CEP55, CFAP52, CFLAR, CHI3L1, CHST5, CISH, CKAP2L, CKS2,
CLCN6, CLIC3, CLPB, CNTROB, CPEB4, CPNE2, CREB3L2, CRELD2, CSF1, CSF3R, CTNNA1, CTNNB1, CTSB, CXCR3, CYB5B, CYP51A1, CYTH1, CYTH2, CYTH3, CYTH4, DAZAP2, DBI, DBNL, DDR1, DDX3Y,
DENND1B, DENND3, DEPDC1B, DERL1, DERL3, DES, DHCR24, DHCR7, DHRS9, DIDO1, DLGAP5, DNAJB2, DNAJB9, DNAJC3, DRAM1, DTNA, DUSP8, DYSF, ECM1, ECT2, EDIL3, EFCAB14, EGR2, EIF1AD, EIF1B,
EIF4E2, ELF4, ELL2, EMC3, EMP1, EMP3, ENO2, ENPP2, ENPP6, ENY2, EPB41L1, ERBIN, ERG28, F3, FADS2, FAM107B, FAM124A, FAM222B, FAM9C, FASN, FBP1, FBXO11, FBXO34, FCMR, FDFT1,
FDPS, FGR, FLT1, FNDC3B, FUS, FZD5, FZR1, GABARAPL1, GABRA4, GABRR2, GAS2L3, GATA2, GBE1, GBP2, GBP5, GCH1, GGA2, GGT5, GIPR, GLO1, GLUL, GMFG, GMPPB, GNAQ, GNG2,
GNPDA1, GOLPH3, GPR160, GPR84, GPRC5C, GPSM2, GRIN3B, GSE1, GSK3B, GTSE1, GYS1, H1-2, H2AX, H2AZ2, HAL, HAUS8, HIC2, HIPK1, HIPK3, HIVEP2, HMGB3, HMGCR, HMGCS1, HMOX1, HRH2,
HSD11B1, HSD17B7, HSH2D, HSP90B1, HSPA5, HVCN1, ICAM1, IDI1, IER3, IGLL1, IL1RAP, IL1RN, IL20RB, IL2RA, IL3RA, IL4I1, INCENP, INHBA, INSIG1, IPCEF1, IQGAP1, IQSEC1, IRGQ, ITGA5, ITGAM,
ITGAX, JARID2, JPH2, JUN, KANK2, KBTBD13, KCNK6, KCTD10, KIF11, KIF18A, KIF20A, KIF23, KIF2C, KLHL17, KLK1, KLK11, KNL1, KPNA2, KREMEN1, KRT8, LBR, LDHA, LDLR, LEMD3, LFNG,
LGALS1, LITAF, LMBR1, LMO7, LONP1, LONRF1, LPAR1, LPAR2, LPCAT3, LRG1, LRPAP1, LRRC8C, LSP1, LUZP1, LYSMD3, MACO1, MAGT1, MAPK1IP1L, MB, MCEMP1, MCL1, MED29, MELTF, MILR1, MKI67,
MKNK1, MLXIPL, MMAB, MOB3C, MPO, MRTFA, MS4A4E, MSMO1, MSRB3, MTSS1, MUC19, MUSK, MVD, MVK, MXD3, MYADM, MYH9, MYLIP, MYO1F, MYORG, MZB1, N4BP2L1, N4BP3, NBEAL2, NCAPG,
NCF1, NCK2, NCOA3, NDFIP1, NDRG1, NES, NFATC1, NFE2, NFILZ, NFKBID, NIBAN2, NLRP1, NPC2, NREP, NSDHL, NT5DC3, NTAN1, NUDT19, NUP62, NUSAP1, OCSTAMP, OGA, OLIG1, OPRK1, OPTN,
OSMR, P2RX1, P4HA1, PANX1, PAQR6, PARD6G, PCNT, PCSK4, PDE1B, PDIA4, PDIA6, PDK3, PDLIM5, PECAM1, PEX2, PGAM4, PGK1, PGM1, PGM3, PHAF1, PHF13, PHLDA1, PHRF1, PHTF2, PIF1,
PIK3R5, PIP4K2C, PIWIL4, PKDCC, PLAUR, PLEC, PLEKHD1, PLEKHO2, PLIN3, PLK1, PLOD1, PLXDC2, PLXNA3, PLXND1, POMT1, POTEF, PPARD, PPARG, PPP1R18, PPP1R9B, PRC1, PRKD2, PRPF3, PRR11, PRRG4,
PRTN3, PSEN1, PTBP3, PTMS, PTPN12, PTPRU, PTRH2, PTX3, RAB11FIP1, RAB1A, RAB20, RAB26, RAB2A, RAB2B, RAB7B, RACGAP1, RARA, RASGRP4, RASSF1, RASSF4, RBM15, RBM47, RC3H1, RCOR1, RDH11,
RELB, RGCC, RGS1, RHOC, RNASE2, RNF19B, RNF38, ROS1, RRAGB, RRAGD, RRBP1, RREB1, RRM2, RUNX1, S100A10, S1PR3, SC5D, SCD, SCG2, SCIMP, SDCBP, SEMA6B, SEPHS2, SERINC1, SERINC2,
SERPINB1, SERPINI1, SH2D3C, SH3D19, SHC1, SHCBP1, SHISA2, SIGLEC6, SIRPB1, SKIL, SLAMF1, SLC15A3, SLC16A13, SLC16A3, SLC25A1, SLC25A24, SLC2A3, SLC2A5, SLC35F1, SLC36A1, SLC38A1, SLC39A10, SLC43A2, SLC44A1, SLC6A6,
SLC7A9, SLCO4C1, SLPI, SMTN, SNX10, SNX11, SNX22, SOAT2, SOCS1, SOCS3, SON, SPAG5, SPC24, SPC25, SPIN4, SPON2, SPTBN1, SQLE, SQSTM1, SREBF1, SRGAP2, SRGN, STAC3, STARD4, STIL,
STMN1, STON1, STRA8, STX5, SUCNR1, SUN2, SURF4, SYCP1, SYNJ1, SYNPO2, SYPL1, TACC3, TANK, TBC1D10C, TBC1D22B, TBC1D30, TCIRG1, TEX2, TFRC, THBS3, TIMP2, TIPE1, TJP3, TMED7, TMEM200A,
TMEM41B, TMEM45A, TMEM52B, TMEM71, TMSB4X, TNFAIP2, TNFSF13, TP53I11, TP53INP2, TPM4, TRAF1, TREM1, TRIM16, TROAP, TSPOAP1, TUBA1A, TUBA1C, TUBA4A, TUBB4B, TVP23B, TWF1, TXNDC16, UBE2C, UBE2Q2, UPP1,
URAD, VASP, VCPKMT, VENTX, VMP1, VWA7, WDR26, WDR37, WDR91, WNT7B, WWC3, XIRP1, YES1, YPEL5, YWHAH, ZBTB7A, ZC3H12A, ZDHHC3, ZHX2, ZKSCAN7, ZNF101, ZNF165, ZNF207, ZNF345, ZNF430,
ZNF45, ZNF620, ZNF683, ZNF70, ZNF778, ZWINT
